Organism: Homo sapiens
Source: BioGRID ORCS
Library: TKOv2 (CRISPRn, knockout, Cas9)
Format: Pool, positive and negative selection
Genes scored: 17368
Analysis: DrugZ
Hit criterion: Score.1 (Z-score) < -3.0 OR Score.1 (Z-score) > 6.0
Study: Olivieri M (2020), PMID 32649862

Hits (93):
- ABCC1 (ATP binding cassette subfamily C member 1 (ABCC1 blood group)): Z-score -12.3
- ZNF451 (zinc finger protein 451): Z-score -12
- AMBRA1 (autophagy and beclin 1 regulator 1): Z-score -9.17
- LIG4 (DNA ligase 4): Z-score -7.66
- CAB39 (calcium binding protein 39): Z-score -7.16
- BMPR1A (bone morphogenetic protein receptor type 1A): Z-score -6.89
- TDP2 (tyrosyl-DNA phosphodiesterase 2): Z-score -6.66
- PTPN12 (protein tyrosine phosphatase non-receptor type 12): Z-score -6.33
- NAE1 (NEDD8 activating enzyme E1 subunit 1): Z-score -6.27
- NBN (nibrin): Z-score -5.87
- SMAD4 (SMAD family member 4): Z-score -5.61
- AP2S1 (adaptor related protein complex 2 subunit sigma 1): Z-score -5.38
- NHEJ1 (non-homologous end joining factor 1): Z-score -5.28
- CDCA2 (cell division cycle associated 2): Z-score -5.26
- PAXIP1 (PAX interacting protein 1): Z-score -5.18
- DSCC1 (DNA replication and sister chromatid cohesion 1): Z-score -5.06
- NF2 (NF2, moesin-ezrin-radixin like (MERLIN) tumor suppressor): Z-score -5.03
- PTPA (protein phosphatase 2 phosphatase activator): Z-score -4.86
- STAG2 (STAG2 cohesin complex component): Z-score -4.82
- H2AX (H2A.X variant histone): Z-score -4.81
- AHR (aryl hydrocarbon receptor): Z-score -4.81
- XRCC4 (X-ray repair cross complementing 4): Z-score -4.76
- CABIN1 (calcineurin binding protein 1): Z-score -4.75
- TAOK1 (TAO kinase 1): Z-score -4.62
- RAD54L2 (RAD54 like 2): Z-score -4.59
- NAP1L4 (nucleosome assembly protein 1 like 4): Z-score -4.57
- TP53BP1 (tumor protein p53 binding protein 1): Z-score -4.57
- FMC1-LUC7L2 (FMC1-LUC7L2 readthrough): Z-score -4.54
- ATM (ATM serine/threonine kinase): Z-score -4.49
- MAD2L2 (mitotic arrest deficient 2 like 2): Z-score -4.48
- CRAMP1 (cramped chromatin regulator 1): Z-score -4.45
- TSC2 (TSC complex subunit 2): Z-score -4.39
- ATP8B1 (ATPase phospholipid transporting 8B1): Z-score -4.33
- AIP (AHR interacting HSP90 co-chaperone): Z-score -4.33
- RNASEH2B (ribonuclease H2 subunit B): Z-score -4.26
- SHLD2 (shieldin complex subunit 2): Z-score -4.15
- RAD51B (RAD51 paralog B): Z-score -4.14
- MCPH1 (microcephalin 1): Z-score -4.13
- PTBP1 (polypyrimidine tract binding protein 1): Z-score -4.12
- AR (androgen receptor): Z-score -4.1
- SHLD1 (shieldin complex subunit 1): Z-score -4.08
- ROCK2 (Rho associated coiled-coil containing protein kinase 2): Z-score -4.06
- UBE2M (ubiquitin conjugating enzyme E2 M): Z-score -3.98
- CYB5R4 (cytochrome b5 reductase 4): Z-score -3.96
- KIF4A (kinesin family member 4A): Z-score -3.95
- RNF111 (ring finger protein 111): Z-score -3.93
- TRAIP (TRAF interacting protein): Z-score -3.92
- CHTF8 (chromosome transmission fidelity factor 8): Z-score -3.92
- KIRREL1 (kirre like nephrin family adhesion molecule 1): Z-score -3.91
- SMARCB1 (SWI/SNF related BAF chromatin remodeling complex subunit B1): Z-score -3.88
- DCLRE1C (DNA cross-link repair 1C): Z-score -3.86
- NPC1 (NPC intracellular cholesterol transporter 1): Z-score -3.81
- XRCC3 (X-ray repair cross complementing 3): Z-score -3.75
- PDS5B (PDS5 cohesin associated factor B): Z-score -3.72
- CTDSPL2 (CTD small phosphatase like 2): Z-score -3.67
- TSC1 (TSC complex subunit 1): Z-score -3.65
- EXTL3 (exostosin like glycosyltransferase 3): Z-score -3.63
- FRYL (FRY like transcription coactivator): Z-score -3.62
- XRCC2 (X-ray repair cross complementing 2): Z-score -3.6
- WDR20 (WD repeat domain 20): Z-score -3.6
- UBE2C (ubiquitin conjugating enzyme E2 C): Z-score -3.59
- HIRA (histone cell cycle regulator): Z-score -3.58
- TRAF2 (TNF receptor associated factor 2): Z-score -3.54
- ERCC6L2 (ERCC excision repair 6 like 2): Z-score -3.45
- BMX (BMX non-receptor tyrosine kinase): Z-score -3.44
- DDX11 (DEAD/H-box helicase 11): Z-score -3.41
- ARID2 (AT-rich interaction domain 2): Z-score -3.38
- NFKBIA (NFKB inhibitor alpha): Z-score -3.36
- LMNA (lamin A/C): Z-score -3.32
- HAUS5 (HAUS augmin like complex subunit 5): Z-score -3.31
- RNF168 (ring finger protein 168): Z-score -3.29
- RAD51C (RAD51 paralog C): Z-score -3.26
- CYREN (cell cycle regulator of NHEJ): Z-score -3.25
- MDC1 (mediator of DNA damage checkpoint 1): Z-score -3.24
- TAF11 (TATA-box binding protein associated factor 11): Z-score -3.23
- PIGF (phosphatidylinositol glycan anchor biosynthesis class F): Z-score -3.22
- PAGR1 (PAXIP1 associated glutamate rich protein 1): Z-score -3.21
- AP3B1 (adaptor related protein complex 3 subunit beta 1): Z-score -3.16
- ERCC4 (ERCC excision repair 4, endonuclease catalytic subunit): Z-score -3.15
- FZR1 (fizzy and cell division cycle 20 related 1): Z-score -3.15
- WNK1 (WNK lysine deficient protein kinase 1): Z-score -3.15
- BIRC2 (baculoviral IAP repeat containing 2): Z-score -3.14
- AGK (acylglycerol kinase): Z-score -3.11
- CDC50A (cell division cycle 50 P4-ATPase accessory subunit A): Z-score -3.09
- ANAPC15 (anaphase promoting complex subunit 15): Z-score -3.08
- SMARCE1 (SWI/SNF related BAF chromatin remodeling complex subunit E1): Z-score -3.08
- VPS28 (VPS28 subunit of ESCRT-I): Z-score -3.07
- WDHD1 (WD repeat and HMG-box DNA binding protein 1): Z-score -3.05
- SP1 (Sp1 transcription factor): Z-score -3.04
- SPATA31F1 (SPATA31 subfamily F member 1): Z-score -3.03
- MMGT1 (membrane magnesium transporter 1): Z-score -3.02
- PIGO (phosphatidylinositol glycan anchor biosynthesis class O): Z-score -3.02
- DPP8 (dipeptidyl peptidase 8): Z-score -3.01

Screen: Increased/decreased drug resistance in hTERT-RPE1, Doxorubicin 5.0 nM
KO of genes with a negative Z-score confers sensitivity to drug, KO of genes with a positive Z-score confers resistance to drug
Cells: hTERT-RPE1 (Retinal Pigment Epithelium Cell Line)
Setup: Drug Exposure, 18 Days, Doxorubicin 5.0 nM
Phenotype: response to chemicals
